# CRCGN011_HEPG2_24H:H14

Organism: Homo sapiens
Source: Harmonizome dataset Carcinogenome Chemical Perturbation Carcinogenicity Signatures
Set type: small molecule perturbation
Association: gene-small molecule perturbation associations by differential expression of gene following small molecule perturbation
Measurement: gene expression by L1000 assay

malathion 10.59 um perturbation at 24 h in HEPG2 (Carcinogenome)

Increased expression (84):
RPP38, BZW2, UBQLN2, MLLT11, JADE2, TESK1, CHEK2, ADRB2, ABCC5, P4HTM, ABHD4, RRS1, ABHD6, SSBP2, ADAT1, MAST2, NUDT9, VGLL4, TLR4, MEST, HOOK2, DYNLT3, KCNK1, CDC123, POLR1E,
PES1, ZHX2, CREB3L4, PRODH, MMP7, SMPDL3B, MAN2A1, PFN2, PER3, S100A2, CDC37L1, UFSP2, PRR15L, TIAM1, FZD7, CRK, HIVEP2, SPIB, HOOK1, HSPA14, NOSIP, ZNF232, SEPHS1, LAMB3, RGPD1,
IDO1, NFATC4, CELA3B, SLC12A9, PAF1, SYNGR3, ZMYM2, ZNF165, CYB561, INTS6, UPF2, ASF1A, GTF2H3, CRELD2, FPGS, SKIC8, TNFAIP8, KIN, DNAJC1, TPD52L1, PRPF18, CRABP1, CDCP1, TUBA4A, SOX11,
SNX24, LIAS, NDN, NAA16, UBXN7, NKX2-2, SLC22A17, IL17RA, OSBPL10

Decreased expression (101):
IARS2, HSD17B11, LDHD, TARBP1, ADI1, HEATR1, ZDHHC6, NUP85, THAP11, COG2, KDM3A, CASP7, CCDC86, DNM1L, CCNB1, RPIA, PPP2R3C, GOLT1B, HACD3, HMGCS1, CCNB2, PCNA, NRIP1, FDFT1, RANBP10,
NOL3, KLK11, LLGL2, MRPS7, SNX11, PCTP, KCTD2, SDHAF3, LRRC59, TRPV2, RCOR3, XPO7, LGR4, RFPL2, YOD1, FARP2, BAALC, TYR, ALX1, XK, FDXR, GRB2, ADCYAP1R1, RGS2, CD58,
CDC23, PGAP4, ACTA2, ENTPD5, KLHDC8A, ZBTB39, POU4F1, EXT1, RECQL, MXI1, SATB2, PRKAB2, PTDSS2, PKIG, HLA-DMA, ZNF816, EMP3, PGLYRP4, CGGBP1, EPCIP, WDR45B, HNRNPCL1, TSPAN7, INKA2, BTN2A1,
SUMO4, TMC5, SDHD, BMAL2, SLURP1, FERMT1, B4GALT6, EN2, KIR3DL3, PHYHIP, AKAP12, AREL1, TVP23B, PADI1, CALCOCO2, GLO1, KLHL3, IBTK, SIGIRR, HPCAL1, NXPE4, ATL2, MRPL58, C1GALT1, SCML2,
GTF3C1
